# CPC016 A549 24H-clocortolone pivalate-10.0

Organism: Homo sapiens
Source: Enrichr library LINCS L1000 Chem Pert
Set type: genes differentially expressed after treatment with a drug or compound
Resource: https://clue.io/

Up-regulated or higher (78):
- AAK1 (AP2 associated kinase 1)
- ADAP1 (ArfGAP with dual PH domains 1)
- ADCY9 (adenylate cyclase 9)
- ADH5 (alcohol dehydrogenase 5 (class III), chi polypeptide)
- ADRA2A (adrenoceptor alpha 2A)
- ADRA2B (adrenoceptor alpha 2B)
- AKAP13 (A-kinase anchoring protein 13)
- AKR1C3 (aldo-keto reductase family 1 member C3)
- ANP32A (acidic nuclear phosphoprotein 32 family member A)
- ANXA11 (annexin A11)
- APBA1 (amyloid beta precursor protein binding family A member 1)
- APOBEC3A (apolipoprotein B mRNA editing enzyme catalytic subunit 3A)
- APOBEC3B (apolipoprotein B mRNA editing enzyme catalytic subunit 3B)
- APOE (apolipoprotein E)
- ARFIP1 (ARF interacting protein 1)
- ARHGAP11A (Rho GTPase activating protein 11A)
- ARID5B (AT-rich interaction domain 5B)
- ARIH1 (ariadne RBR E3 ubiquitin protein ligase 1)
- ARTN (artemin)
- ASB4 (ankyrin repeat and SOCS box containing 4)
- ATG9A (autophagy related 9A)
- ATP2B2 (ATPase plasma membrane Ca2+ transporting 2)
- ATP5PF (ATP synthase peripheral stalk subunit F6)
- ATP6V0E1 (ATPase H+ transporting V0 subunit e1)
- ATP6V1F (ATPase H+ transporting V1 subunit F)
- AURKA (aurora kinase A)
- BAIAP2 (BAR/IMD domain containing adaptor protein 2)
- BCAP29 (B cell receptor associated protein 29)
- BMP10 (bone morphogenetic protein 10)
- BTBD2 (BTB domain containing 2)
- BTF3P11 (basic transcription factor 3 pseudogene 11)
- BUB1 (BUB1 mitotic checkpoint serine/threonine kinase)
- C11orf71 (chromosome 11 open reading frame 71)
- C1orf35 (chromosome 1 open reading frame 35)
- CASP6 (caspase 6)
- CCHCR1 (coiled-coil alpha-helical rod protein 1)
- CD33 (CD33 molecule)
- CD6 (CD6 molecule)
- CERS4 (ceramide synthase 4)
- CGREF1 (cell growth regulator with EF-hand domain 1)
- CHCHD7 (coiled-coil-helix-coiled-coil-helix domain containing 7)
- CIB2 (calcium and integrin binding family member 2)
- CPN2 (carboxypeptidase N subunit 2)
- CREB3L1 (cAMP responsive element binding protein 3 like 1)
- CRISP1 (cysteine rich secretory protein 1)
- CTSE (cathepsin E)
- CUL5 (cullin 5)
- DDR2 (discoidin domain receptor tyrosine kinase 2)
- DENR (density regulated re-initiation and release factor)
- DMPK (DM1 protein kinase)
- DNTTIP2 (deoxynucleotidyltransferase terminal interacting protein 2)
- EDA (ectodysplasin A)
- EIF4B (eukaryotic translation initiation factor 4B)
- ERG (ETS transcription factor ERG)
- ESR1 (estrogen receptor 1)
- FLT1 (fms related receptor tyrosine kinase 1)
- FOXF1 (forkhead box F1)
- FRZB (frizzled related protein)
- GAR1 (GAR1 ribonucleoprotein)
- GSTM1 (glutathione S-transferase mu 1)
- HLA-DRA (major histocompatibility complex, class II, DR alpha)
- HS3ST3A1 (heparan sulfate-glucosamine 3-sulfotransferase 3A1)
- LDB1 (LIM domain binding 1)
- LGI1 (leucine rich glioma inactivated 1)
- NOL3 (nucleolar protein 3)
- NPHP4 (nephrocystin 4)
- NPRL3 (NPR3 like, GATOR1 complex subunit)
- PIGV (phosphatidylinositol glycan anchor biosynthesis class V)
- PRCP (prolylcarboxypeptidase)
- PTGDR (prostaglandin D2 receptor)
- RAD50 (RAD50 double strand break repair protein)
- RASGRF1 (Ras protein specific guanine nucleotide releasing factor 1)
- SOS2 (SOS Ras/Rho guanine nucleotide exchange factor 2)
- STX1A (syntaxin 1A)
- TCF12 (transcription factor 12)
- TIPARP (TCDD inducible poly(ADP-ribose) polymerase)
- TRIM13 (tripartite motif containing 13)
- ZNF816 (zinc finger protein 816)

Down-regulated or lower (64):
- ADAM10 (ADAM metallopeptidase domain 10)
- ADAM22 (ADAM metallopeptidase domain 22)
- ADD3 (adducin 3)
- ADGRE3 (adhesion G protein-coupled receptor E3)
- AKT1 (AKT serine/threonine kinase 1)
- ALOX12 (arachidonate 12-lipoxygenase, 12S type)
- API5 (apoptosis inhibitor 5)
- APOA1 (apolipoprotein A1)
- AQP1 (aquaporin 1 (Colton blood group))
- ARHGAP33 (Rho GTPase activating protein 33)
- ASS1 (argininosuccinate synthase 1)
- ATP6V1D (ATPase H+ transporting V1 subunit D)
- ATXN7L1 (ataxin 7 like 1)
- BCAR3 (BCAR3 adaptor protein, NSP family member)
- BGN (biglycan)
- BTD (biotinidase)
- CALY (calcyon neuron specific vesicular protein)
- CARMIL1 (capping protein regulator and myosin 1 linker 1)
- CD40 (CD40 molecule)
- CDC16 (cell division cycle 16)
- CDHR1 (cadherin related family member 1)
- CDKN2D (cyclin dependent kinase inhibitor 2D)
- CFAP68 (cilia and flagella associated protein 68)
- CILP (cartilage intermediate layer protein)
- CLEC7A (C-type lectin domain containing 7A)
- CMAS (cytidine monophosphate N-acetylneuraminic acid synthetase)
- CYP2D6 (cytochrome P450 family 2 subfamily D member 6 (gene/pseudogene))
- DDX49 (DEAD-box helicase 49)
- DSP (desmoplakin)
- DYRK1B (dual specificity tyrosine phosphorylation regulated kinase 1B)
- EIF5A (eukaryotic translation initiation factor 5A)
- ELK4 (ETS transcription factor ELK4)
- EPB41L1 (erythrocyte membrane protein band 4.1 like 1)
- EPS8 (EGFR pathway substrate 8, signaling adaptor)
- ERLIN1 (ER lipid raft associated 1)
- ERVMER34-1 (endogenous retrovirus group MER34 member 1, envelope)
- FDFT1 (farnesyl-diphosphate farnesyltransferase 1)
- FOLH1 (folate hydrolase 1)
- GABRA4 (gamma-aminobutyric acid type A receptor subunit alpha4)
- GM2A (ganglioside GM2 activator)
- GMIP (GEM interacting protein)
- GNA11 (G protein subunit alpha 11)
- GPD2 (glycerol-3-phosphate dehydrogenase 2)
- GYG2 (glycogenin 2)
- GYS1 (glycogen synthase 1)
- HAL (histidine ammonia-lyase)
- HBB (hemoglobin subunit beta)
- IGFALS (insulin like growth factor binding protein acid labile subunit)
- IL6ST (interleukin 6 cytokine family signal transducer)
- KDM4A (lysine demethylase 4A)
- LRRC15 (leucine rich repeat containing 15)
- NPBWR2 (neuropeptides B and W receptor 2)
- NPC1 (NPC intracellular cholesterol transporter 1)
- NPR2 (natriuretic peptide receptor 2)
- NTRK2 (neurotrophic receptor tyrosine kinase 2)
- PLEKHH3 (pleckstrin homology, MyTH4 and FERM domain containing H3)
- PNLIPRP2 (pancreatic lipase related protein 2 (gene/pseudogene))
- PPP1R13B (protein phosphatase 1 regulatory subunit 13B)
- PPP2R5D (protein phosphatase 2 regulatory subunit B'delta)
- PROS1 (protein S)
- PWP1 (PWP1 homolog, endonuclein)
- SH3BP5 (SH3 domain binding protein 5)
- SNHG20 (small nucleolar RNA host gene 20)
- ST3GAL6 (ST3 beta-galactoside alpha-2,3-sialyltransferase 6)
